Set: S100A1
Species: Homo sapiens
Database: Harmonizome dataset CM4AI KOLF21J CRISPRi Gene Perturbation Atlas
Description: S100 calcium binding protein A1. The protein encoded by this gene is a member of the S100 family of proteins containing 2 EF-hand calcium-binding motifs. S100 proteins are localized in the cytoplasm and/or nucleus of a wide range of cells, and involved in the regulation of a number of cellular processes such as cell cycle progression and differentiation. S100 genes include at least 13 members which are located as a cluster on chromosome 1q21. This protein may function in stimulation of Ca2+-induced Ca2+ release, inhibition of microtubule assembly, and inhibition of protein kinase C-mediated phosphorylation. Reduced expression of this protein has been implicated in cardiomyopathies. [provided by RefSeq, Jul 2008] (NCBI Entrez Gene Database, 6271)
Set type: gene perturbation
Association: gene-gene perturbation associations by differential expression of gene A following perturbation of gene B
Measurement: gene expression by RNA-seq

Increased expression (299):
WBP2NL, OVCH2, HAP1, FRS3, ZNF517, OR2A42, SLCO2B1, SMC1B, OLFM3, MC1R, PCDHA11, OR2A7, SCARF1, KCNJ12, BSX, AKR1D1, HIGD1C, BIK, MLN, TIE1, TMEM213, CLIC5, IQCN, SLC38A11, EBF2,
AANAT, BCAN, RAB40B, OPRL1, TMEM191C, SP7, HES7, EPPIN, PON3, LIN37, TBX18, RRAD, GJB1, CCDC68, SYCP3, SLC25A45, AIFM3, MEI1, SIGLEC7, NRAP, HES3, SERF1B, BHLHE40, NMUR2, EVPL,
IL18R1, ARHGEF25, EPHB3, STAP1, TLDC2, DDX53, MIXL1, TWIST1, NPR3, MYL3, SP6, TMC3, C1orf146, NLRP10, C1GALT1C1L, SPNS2, DLX4, SHE, GNRH1, TAS2R10, RASSF9, MYO16, LGALS4, NOTUM, SLC67A1,
FMO1, LMNTD2, NHLH1, GRAP, RASD1, KCND3, OSTN, MLANA, FAM131C, CLDN23, SPDYC, PRRT4, DNAAF1, AVPR1B, OTOF, FAM240A, LIPT2-AS1, SPMIP8, NOTCH2NLB, NHERF4, SPMIP3, FYB2, DEUP1, CHCT1, ITPRID1,
SQOR, GNGT2, OVOL3, TACSTD2, DNASE2B, SPATA31G1, SLC5A2, FAM167A, CHRNG, ZNF491, SLC26A3, ALOX15, PNPT1, LRRTM2, CELF3, CX3CL1, PRELP, CYB5R5, ZNF582, AKAP3, ACP5, FAM43B, CFAP99, C1orf87, IFIT1,
MTNR1B, ACTL10, EFHB, OR2A5, DNAI2, ISM2, SPDYE6, TRIM15, AZIN2, OR56A1, PIK3IP1, EXTL1, GFY, AMIGO1, CST1, TESPA1, GPR12, MAP1LC3B2, ZDHHC11B, THTPA, SLC13A5, CHST5, MMAA, PRSS53, BARHL2,
PLA2G2C, MPZL2, HP, GPR150, MYF5, TMEM132E, GNA15, EREG, RAD21L1, CXCR6, RIBC1, SNX31, TBXA2R, ENTPD3, SHISA8, ALOXE3, TEKT5, THBD, C8orf89, PRH2, TBX1, CFAP61, MAMLD1, SOSTDC1, SLC47A2,
CCNI2, PKHD1L1, FAM222A, CDH22, DCLK2, RGS4, SCML4, BCL2L15, PRM1, CALHM3, LAIR1, GLRB, DEFB134, CBR3, PADI6, SV2C, BHLHA15, ACAN, C17orf100, MFNG, PHACTR3, GRAP2, CD8B, RIIAD1, ANGPTL6,
IL32, SIDT1, CD38, PRG2, PSTPIP1, RAD9B, NLRP7, FLNC, ZNF404, GPR179, LAG3, APOL6, AQP1, CCDC78, POTEJ, MMP3, DAND5, FNDC1, POTEF, SLC7A4, LAMB3, DRC7, TM4SF19, PATL2, ARHGAP11A,
SHISAL1, BTBD18, ZNF536, ZSCAN20, H2BC13, EFNA1, CERS2, OR2H2, MFAP3L, KIRREL3, SLC35A3, POLR2C, SIRPA, PRAG1, SLC7A3, KIAA0319, KLHDC8B, SLC38A5, FOS, GEMIN6, C19orf18, P2RY11, PDE4C, KCNMB4, PITPNM2,
RPGR, SZT2, PSMD10, ZNF345, CNPY4, PCP4, FSCN3, RAB28, RASL10B, SH3BP5, TJP2, BBIP1, MISP3, TSHZ2, DCUN1D5, AK4, RORB, FAHD2B, HIP1R, SOX9, VGLL4, MEGF9, BTBD7, OGFOD1, CSRNP3,
CALB2, KCP, DENND2D, ZNF324, SMIM10L2B, SLC47A1, DGKG, MAFF, CACNG6, MYO3B, RNF212, CABLES1, L3HYPDH, CEP43, ESF1, EFTUD2, LSS, PCNX3, SLC35E2B, SMAP1, TLCD1, POP5, HMGB2, KIF21A

Decreased expression (143):
- CASTOR1 (cytosolic arginine sensor for mTORC1 subunit 1)
- OSBPL7 (oxysterol binding protein like 7)
- NEURL2 (neuralized E3 ubiquitin protein ligase 2)
- GRID1 (glutamate ionotropic receptor delta type subunit 1)
- AK9 (adenylate kinase 9)
- C1orf74 (chromosome 1 open reading frame 74)
- IL17RB (interleukin 17 receptor B)
- CLDN14 (claudin 14)
- SLC23A1 (solute carrier family 23 member 1)
- MMP14 (matrix metallopeptidase 14)
- CASR (calcium sensing receptor)
- ZNF470 (zinc finger protein 470)
- SYTL3 (synaptotagmin like 3)
- AKTIP (AKT interacting protein)
- SLITRK4 (SLIT and NTRK like family member 4)
- PRSS50 (serine protease 50)
- IGSF23 (immunoglobulin superfamily member 23)
- NPB (neuropeptide B)
- LARP1 (La ribonucleoprotein 1, translational regulator)
- CXCL17 (C-X-C motif chemokine ligand 17)
- PCDHA6 (protocadherin alpha 6)
- SPDYE17 (speedy/RINGO cell cycle regulator family member E17)
- CDH6 (cadherin 6)
- PP2D1 (protein phosphatase 2C like domain containing 1)
- ROBO3 (roundabout guidance receptor 3)
- CD1D (CD1d molecule)
- GABBR2 (gamma-aminobutyric acid type B receptor subunit 2)
- FAM174A (family with sequence similarity 174 member A)
- MRPL53 (mitochondrial ribosomal protein L53)
- THSD7B (thrombospondin type 1 domain containing 7B)
- CA3 (carbonic anhydrase 3)
- GADL1 (GAD like acidic amino acid decarboxylase 1)
- COL28A1 (collagen type XXVIII alpha 1 chain)
- BAIAP3 (BAI1 associated protein 3)
- TIGD2 (tigger transposable element derived 2)
- CRIPTO3 (cripto, EGF-CFC family member 3)
- SMIM41 (small integral membrane protein 41)
- CIMAP3 (ciliary microtubule associated protein 3)
- MOG (myelin oligodendrocyte glycoprotein)
- APBB3 (amyloid beta precursor protein binding family B member 3)
- DRD4 (dopamine receptor D4)
- CCDC74B (coiled-coil domain containing 74B)
- CDHR2 (cadherin related family member 2)
- CCDC159 (coiled-coil domain containing 159)
- CTF1 (cardiotrophin 1)
- DYDC2 (DPY30 domain containing 2)
- LINC02560 (long independently transcribed non-coding RNA 2560)
- H3C12 (H3 clustered histone 12)
- FAM229B (family with sequence similarity 229 member B)
- IL1RAPL1 (interleukin 1 receptor accessory protein like 1)
- SLC25A10 (solute carrier family 25 member 10)
- KIAA1614 (KIAA1614)
- MTPN (myotrophin)
- LRRC27 (leucine rich repeat containing 27)
- PIK3AP1 (phosphoinositide-3-kinase adaptor protein 1)
- RTL8B (retrotransposon Gag like 8B)
- ZNF606 (zinc finger protein 606)
- LASP1 (LIM and SH3 protein 1)
- CLNS1A (chloride nucleotide-sensitive channel 1A)
- ANKAR (ankyrin and armadillo repeat containing)
- ZSCAN23 (zinc finger and SCAN domain containing 23)
- TACR3 (tachykinin receptor 3)
- RPS12 (ribosomal protein S12)
- ABHD10 (abhydrolase domain containing 10, depalmitoylase)
- REPS2 (RALBP1 associated Eps domain containing 2)
- SOD3 (superoxide dismutase 3)
- ATAD3A (ATPase family AAA domain containing 3A)
- TBCA (tubulin folding cofactor A)
- POGLUT2 (protein O-glucosyltransferase 2)
- FHIP1B (FHF complex subunit HOOK interacting protein 1B)
- SYT13 (synaptotagmin 13)
- RELT (RELT TNF receptor)
- SYNGR2 (synaptogyrin 2)
- CTRL (chymotrypsin like)
- ZSWIM1 (zinc finger SWIM-type containing 1)
- LUZP2 (leucine zipper protein 2)
- SAT2 (spermidine/spermine N1-acetyltransferase family member 2)
- SSTR2 (somatostatin receptor 2)
- DIP2A (DIP2 acetate--CoA ligase A)
- HSPA14 (heat shock protein family A (Hsp70) member 14)
- WEE1 (WEE1 G2 checkpoint kinase)
- DDT (D-dopachrome tautomerase)
- CCDC74A (coiled-coil domain containing 74A)
- TMEM256 (transmembrane protein 256)
- RTF2 (replication termination factor 2)
- PIGM (phosphatidylinositol glycan anchor biosynthesis class M)
- COX11 (cytochrome c oxidase copper chaperone COX11)
- SPOCK3 (SPARC (osteonectin), cwcv and kazal like domains proteoglycan 3)
- STK32A (serine/threonine kinase 32A)
- ZDHHC7 (zDHHC palmitoyltransferase 7)
- NOC3L (NOC3 like DNA replication regulator)
- FABP7 (fatty acid binding protein 7)
- PSMB9 (proteasome 20S subunit beta 9)
- FGF14 (fibroblast growth factor 14)
- FLNB (filamin B)
- KCTD8 (potassium channel tetramerization domain containing 8)
- COPG2 (coat protein complex I subunit gamma 2)
- ZFTRAF1 (zinc finger TRAF-type and ring finger containing 1)
- LYPD1 (LY6/PLAUR domain containing 1)
- POLD2 (DNA polymerase delta 2, accessory subunit)
- SLC7A10 (solute carrier family 7 member 10)
- DYNLT3 (dynein light chain Tctex-type 3)
- MSANTD7 (Myb/SANT DNA binding domain containing 7)
- PLCE1 (phospholipase C epsilon 1)
- SLC71A2 (solute carrier family 71 member 2)
- TGIF1 (TGFB induced factor homeobox 1)
- ITM2B (integral membrane protein 2B)
- BCL6 (BCL6 transcription repressor)
- SH2B3 (SH2B adaptor protein 3)
- RC3H2 (ring finger and CCCH-type domains 2)
- EVA1C (eva-1 homolog C)
- PRRT3 (proline rich transmembrane protein 3)
- PRRG3 (proline rich and Gla domain 3)
- SLTM (SAFB like transcription modulator)
- VCPKMT (valosin containing protein lysine methyltransferase)
- SGSM3 (small G protein signaling modulator 3)
- CARM1 (coactivator associated arginine methyltransferase 1)
- TNFRSF21 (TNF receptor superfamily member 21)
- HSPB1 (heat shock protein family B (small) member 1)
- BCORL1 (BCL6 corepressor like 1)
- CBLN1 (cerebellin 1 precursor)
- UBE2O (ubiquitin conjugating enzyme E2 O)
- CGNL1 (cingulin like 1)
- RPL6 (ribosomal protein L6)
- CREM (cAMP responsive element modulator)
- SLC25A36 (solute carrier family 25 member 36)
- TERF2IP (TERF2 interacting protein)
- LRRC34 (leucine rich repeat containing 34)
- SACK1E (scaffolding CK1 anchoring protein E)
- FMR1 (fragile X messenger ribonucleoprotein 1)
- CD58 (CD58 molecule)
- RTTN (rotatin)
- RB1CC1 (RB1 inducible coiled-coil 1)
- TM9SF3 (transmembrane 9 superfamily member 3)
- TMEM138 (transmembrane protein 138)
- KCNJ14 (potassium inwardly rectifying channel subfamily J member 14)
- CRB3 (crumbs cell polarity complex component 3)
- ATG16L2 (autophagy related 16 like 2)
- TBL2 (transducin beta like 2)
- UBE2I (ubiquitin conjugating enzyme E2 I)
- KAZN (kazrin, periplakin interacting protein)
- FBXO11 (F-box protein 11)
- IGF2BP1 (insulin like growth factor 2 mRNA binding protein 1)
